CPC005 HA1E 24H-tamoxifen, 4-hydroxy-, (z)--10.0
Homo sapiens, Enrichr library LINCS L1000 Chem Pert

Set type: genes differentially expressed after treatment with a drug or compound
Resource: https://clue.io/

Up-regulated or higher (82):
ABL1, ACO2, APOE, APRT, ARHGAP28, ARHGAP33, ARMH3, B4GALT3, BAIAP3, BATF, BAX, CA12, CACYBP, CAPRIN1, CBFA2T2, CD84, CDK1, CDK2, CDS2, CFAP45, CHMP2B, CHRDL1, CIZ1, CLCN7, CLEC11A,
CLEC7A, CLPX, CLTA, COL1A1, COL4A3, COX7A2, COX7B, CR2, CRISP1, CRISP3, CRK, CYP2A7, DIPK2B, DLGAP1, DLGAP4, DNAJC9, DSG2, DYNLT3, EDA, EIF3J, EIF5A, EP400, EPRS1, ERG28, FN1,
FZD9, GAS2, GHR, GMNN, GPRASP3, HBB, HUS1, IFT122, IFT74, IGFBP1, IL22RA1, IRF1, ITGA2, KCNA6, KRT84, LBP, MSH6, MSX1, MTCL1, MYO1F, NAXD, NOTCH1, NR4A3, NSUN5, OGFOD1,
PKP3, PMAIP1, PRL, PTK2B, PTN, RABEPK, RPL39L

Down-regulated or lower (52):
AAK1, ABCA5, ADAMTS8, AP3D1, APAF1, ARID5B, ARL4C, ARMC9, ATP2B3, ATP2C1, ATP6V0D1, BCR, BTC, CALU, CCDC25, CCDC81, CD69, CFLAR, CHD7, CHL1, CLDN7, COLGALT2, CTBS, CXCR3, DDX6,
DKK3, DNTTIP2, EHMT1, EIF4B, EIF4E2, ESS2, FUBP1, GHITM, GPX1, HCG4B, HLA-DMA, IKBKE, IPO7, LHCGR, MAP2K2, MTMR1, NPRL3, NUP188, REX1BD, RSRP1, SCP2, SPDL1, TACC2, TSKU, TSPAN3,
URI1, XBP1
